# Rosiglitazone Tumor-HT-29 24hrs GSE77039

Organism: Homo sapiens
Source: Enrichr library RNA-Seq Disease Gene and Drug Signatures from GEO
Set type: genes differentially expressed between conditions of a GEO RNA-seq study
Resource: http://www.ncbi.nlm.nih.gov/geo/

Up-regulated or higher (496):
AQP3, KITLG, HMGA1, PROM2, ESRRA, CLIC1, THAP4, PPA1, CA12, PNPLA2, PPARD, LRPPRC, SLC25A39, CHKA, HELZ2, STK10, CYC1, SHROOM1, MARVELD1, CEACAM1, CEBPB, BHLHE41, TOMM40, AP2A1, TNPO3,
HMGCS2, NUDC, TPRN, KCTD12, ANXA10, RPUSD1, ETFA, TPX2, CSK, AP3D1, B4GALT1, HECTD1, ARHGAP26, FASTKD4, HSPBP1, TUFM, ITGB4, LRRC59, PLCD3, ZBTB7B, ADAM15, IMPDH1, ENGASE, ANGPTL4, GDE1,
FOXQ1, SET, RDH10, WDR90, PRSS3, IGSF9, NAA50, PAK4, TLE1, FASN, CDH1, HNRNPAB, DSC2, RNF128, PARP4, PPM1G, NHSL3, DEDD2, EFHD2, TXNDC5, MRPL4, PIEZO1, HSPD1, KLK6, PLIN2,
DHCR7, RHOF, KIF1C, PTPA, THBS1, UGT1A8, CENPB, PSMD2, SERINC2, SLC25A1, RALBP1, ARL6IP1, PSMC4, SLC25A10, FHIP1B, AGRN, PHLDA2, MYH14, ODC1, UBL4A, RANGAP1, PHLDB1, SQSTM1, POLDIP2, NFE2L3,
RETSAT, DDX54, ABCC3, HR, HSPA9, SGK2, CSPG4, KRT8, ARHGAP27, ACAA1, GIPC1, ID1, SIGMAR1, IFFO2, VASP, FFAR4, RNF26, SCAF1, RAD23B, VAT1, PTPRF, UNC93B1, TM4SF4, GALNT2, SLC2A4RG,
PTP4A2, VOPP1, CPT1A, GCLC, PRELID3B, KLHDC7A, EIF3B, FER1L4, TRIM25, CAPN2, CTSD, HSPH1, TNK2, SLC52A3, RCC1, ANXA11, FOS, ST6GALNAC4, TUBB4B, SLC22A23, TUBA1B, EPHB6, LETM1, FGFRL1, GSPT1,
TPPP3, GNG12, UGT1A10, ARHGDIA, CEACAM5, ENO1, SLC19A1, CAVIN1, B4GALT2, GSK3A, ITPK1, SLC7A1, CEBPA, RHOU, EPOP, S100A6, PHB1, FBL, KATNB1, RAC1, HSP90AA1, MET, IMPA2, TCF3, CFL1,
PLIN4, TM4SF1, DHX34, PSMD3, SCRIB, NCLN, IGFBP6, TRAP1, AC010970, SUN2, POFUT1, SPRED1, NECTIN2, EIF4H, ATP5F1B, NOC4L, PKP3, EIF5A, AGPAT2, SOWAHB, KLF16, MSN, MYO1C, TRNP1, RABL6,
TAGLN2, CD9, EIF6, ELF4, ADCY3, ZNF787, TINAGL1, ALDOA, STIP1, MYBL2, LPCAT3, ACSL5, POLRMT, SPHK2, ERF, KARS1, SLC38A4, IPO4, ABHD2, MYC, PCSK6, TP53I13, ITGA3, PLEC, CDHR5,
PDAP1, SBF1, HSPA5, LAD1, CEACAM6, PGAM1, PFKP, RECQL4, SRM, PPP6R1, MT-ND1, SYPL1, NUCLEOLIN, MYH9, CLUH, KRT19, DSG2, AP1B1, BCAR1, EFNB1, ROCK2, EPHA2, REN, FKBP4, NOLC1,
COTL1, SLC52A2, ACOX1, ACTN4, AKT1S1, VARS1, SLC38A9, IHH, AHCY, FOSL2, PLXNB2, TFRC, SACK1H, PCSK5, NACC1, GPC1, MYADM, AKR1B10, GPI, METTL21A, LMNB2, COASY, FBRSL1, HSPA8, RARG,
CCT3, NOMO1, TRIM31, BOP1, KRT13, PHLDA1, GPX4, B4GALT5, VSIG10L, ADRM1, HSPA1A, EPPK1, RAD21, KRT80, DCBLD2, NBL1, SMAD3, MYRF, CNBP, SCD, SHH, TPPP, FPGS, INTS1, NPAS2,
SLC25A22, TNFRSF1A, JAG1, DTX4, SPINT2, ADAM19, EMP1, DGKQ, ADAP1, UPK3B, NHERF1, LIMA1, MCRIP2, HSDL2, DNAAF5, PHLDA3, NIBAN2, SPATA13, TJP2, FLNA, POLR2E, HK2, POR, KAT2A, BZW1,
TMEM184A, SNTB1, ANXA1, NOL6, SCNN1A, CDC42EP4, ACADVL, CSE1L, STK11, RUVBL2, FBXL19, TSC22D1, SEMA4B, TLNRD1, EEIG1, MTSS2, PTDSS1, KIAA2013, HSP90AB1, NR1H3, NTSR1, TMBIM1, SLC45A3, RBM38, ACTG1,
ABHD17C, RRP12, LYZ, SERBP1, TMEM250, OAS3, TGFA, MGAT4B, BCL9L, SFN, ADISSP, GLB1L2, PLK1, PSME3, COL17A1, PLPP2, CDC42EP1, CCT5, SAMD1, MAP3K11, OAF, CAPN15, PYCR1, PA2G4, ADCK2,
CCT7, DKC1, NR2F6, VWA1, SLC1A5, SLC6A8, FDFT1, TCOF1, PYGB, GJB2, PRMT1, TNFRSF21, TCP1, MAZ, SH3BP1, SLC27A4, THRA, ABCE1, ATAD3B, S100A11, CTSZ, ATAD3A, NECTIN1, HNRNPL, CRIP2,
PFN1, SLC4A2, PDK4, UBE2S, BPNT2, BCCIP, CCNB1, KCNK5, ELOVL1, MUC3A, RNF126, EIF3C, IPO5, PLEKHG6, ALDH3B1, PWWP2B, NRIP1, DDX21, PGAM5, SDCBP, CAB39, TOR4A, PABPC4, HMOX1, PRKAR1B,
SAPCD2, SPIRE2, ELOVL6, CCDC85C, DVL1, RPS6KA4, CEP170B, CD151, IFRD2, EIF4A1, TTLL12, TBC1D10B, CCDC86, TUBA1C, KRT20, ABTB2, OAS1, GCN1, TBX3, WNT11, IRAK1, HPDL, EPHB4, UBE2M, TCF7,
UNC13D, TRIM28, PDLIM1, LMNA, EPB41L1, LMTK1, LRFN4, CDK6, SLC16A5, ABHD15, NOC2L, ZNF488, LOXL4, EIF4G2, MFSD12, DDX51, ACOT11, HSPA1B, PITPNM1, TEAD1, LGALS4, LDHA, ECH1, DPH2, ARHGAP29,
HDGF, IRS2, TNFAIP2, BOK, CDC20, SRCIN1, ITGA6, NCOR2, ANXA2, EZR, MYBBP1A, CCT6A, NPM1, PANK3, SMPD4, ZDHHC8, ATP2B1, LIPE, RHOB, TBL3, UCP2

Down-regulated or lower (497):
ZKSCAN1, BIRC6, CRACR2B, LMO7, ABLIM1, DDX17, MT-ATP6, HLA-A, RASA4B, PLXNB1, AGR2, GATA2, TSPAN1, STMN1, SEL1L3, CCNL2, UBA1, TTYH3, CHD2, COBLL1, ILF3, SREBF2, SRSF10, TNRC18, NYNRIN,
PPDPF, PRRC2B, TJP1, CHD4, PTMA, AJM1, PRSS8, SRSF1, SULF2, SPRED2, PDCD6, HOXB9, TRIM8, PMEPA1, MACF1, JUP, ARHGEF1, TSPAN8, SPTBN1, SLC12A2, CD82, MYORG, RTN4, MXD4, HERC2,
LASP1, FOXA1, GPR35, MUC2, DYNC1H1, GRAMD1B, EIF4B, ECE1, PKD1, MT-CO3, COPG1, TPM1, DIDO1, HECTD4, KMT2C, CD276, PDZD8, MED15, WDR6, TPM4, HNRNPK, MLLT6, SYT8, RAP1GAP, GLUL,
AKAP9, ZNF710, FCGBP, SMG1, RHBDF1, SPNS2, TRIM56, BCAM, PLCG1, BAZ2A, CYP2S1, SORT1, PLXND1, CRABP2, RPL4, DDR1, ERBB2, DMPK, RBCK1, PTOV1, ADGRG1, PLD1, LY6E, TNS2, ARHGEF12,
MAT2A, TUBB, SHKBP1, PLEKHG3, PLEKHG2, STAG2, OGT, MISP, MYO1D, GNAS, PIK3R1, NCKAP5L, ARAP1, TPR, GRN, PRRC2C, NBEAL2, MUC20, PRICKLE4, MATR3, CSNK1E, CCND1, SNRNP200, VIL1, USP22,
ARVCF, SSH3, MINK1, SORL1, ALPK3, KMT2A, FTH1, ANO9, SGSM3, EGFR, MT-ND4, MYO9B, DLG5, GCNT3, HDAC1, LIPG, NUMA1, FRAS1, DYRK1B, CTNNA1, SPDEF, CRYBG1, TM9SF3, IL13RA1, ANXA4,
PKD1P1, H3-3A, MYO18A, TP53I11, RHPN1, KDM5C, LDLR, MT-ND6, HDAC7, TLN1, HNF4A, RPL10, FOXO3, MT-ND5, SMPD3, GOLGB1, IGF2, NAP1L1, RP11-958N24, UBC, PILRB, RRBP1, SMC1A, TLE5, CCNI,
MLXIP, AXIN2, GFPT1, LRBA, LRP10, MZF1, SLC45A4, PLXNA1, TMEM54, TGFBI, GSN, IVNS1ABP, STAT6, IQGAP1, ARID1A, TBC1D17, RBM14, CSDE1, HNRNPA3, QSOX1, SPINT1, MICALL2, OSBPL5, SIGIRR, DAB2IP,
ZNF664, MGAT5, DYNC1LI2, ACLY, SRSF6, PRKAA1, ATRX, EPHB3, IGF2R, SLC25A29, ABCD1, IDI1, ADD1, SH3KBP1, MCL1, SRRM2, WASH5P, PLXNA3, INPPL1, EIF3H, TTC3, TK1, ATP2A3, SRP9, LDB1,
ARHGAP32, SLC75A1, HDAC5, CTDSP2, TMBIM6, TCIRG1, ATP11A, RPS5, TMC6, ZFPM1, AHNAK, DNM1, RPL8, HERC2P2, SRC, ZMIZ2, EFR3A, FTL, AP2B1, ARRDC1, PLEKHA6, RPL28, SLC7A11, ENC1, TOP1,
ZFHX3, ANXA13, MT-ND2, EEF1A1, LAMB3, GNAI2, ITPRID2, SEMA3F, EEF2, GET4, CTNND1, INAVA, LAMP1, SLC35E2B, SPTAN1, NT5E, DHFR, EME2, ULK1, EEF1D, USP54, HMGN2, RASSF7, MAPK8IP3, SIPA1L3,
DENND11, LAMA5, PHIP, ACTB, TGM2, STARD10, DDX5, BLOC1S6, HP1BP3, MROH6, FAT1, TSC22D4, GASK1B, REPIN1, NUDT4, PTK7, HUWE1, LSS, KHDRBS1, YBX1, HNRNPUL1, TNFRSF14, SRCAP, ST14, EML4,
PDIA3, ATP2C2, TPP1, MCF2L, MYO10, SF1, SERPINB1, RPLP0, UHRF1, SLC44A4, ERBB3, HMGCS1, TNS4, PLK2, PPP2R1A, CTTN, APP, SYMPK, RP11-206L10, TMEM132A, PTPRK, PI4KA, SRRT, SOX4, CNOT12,
RBM39, EPS8L2, EWSR1, FGFR3, XBP1, TSC2, GSE1, TRRAP, RPL13A, CLSTN1, HNRNPH1, TPT1, SEC16A, AP000769, NFE2L1, PXN, PAPSS2, MVP, G6PD, EEF1G, SLC25A6, SLC2A1, SPPL2B, CREB3L1, WLS,
WNK2, GANAB, PTBP1, RPL3, IRF2BP2, GLG1, RPL13, PRKDC, RAB43, GALNT3, PROM1, CYTH2, ITPR3, VCL, AL513122, MYO6, GBF1, USH1C, KMT2D, NOTCH1, CFTR, ATAD2, MTRNR2L12, SERPINA1, PLOD3,
TMEM63A, SFPQ, IGFBP4, INSIG1, ANO1, DST, PRKCSH, TRIM29, ARGLU1, AC013461, MAVS, LGR4, CTDSPL, ETNK1, SLC44A1, PLXNB3, PHF20L1, CORO1B, NF1, GDF15, ALDH1A1, HES6, HID1, MTRNR2L8, FLII,
KLF5, CREBZF, ADCY6, ATP1B1, POLE, BPTF, GPRC5A, MUC5AC, CNN2, ATXN2L, EREG, MUC13, CKB, LRRC58, BRD2, FOXA2, KLF3, IDH2, NEURL1, POLR2A, ITGA1, LENG8, HSPG2, KRT18, ETS2,
FAM157A, ATP6AP1, MBNL1, RNF213, HCFC1, RPL41, NQO1, CHPF2, LMO4, CDC25B, CAPN1, ADGRG6, CD24, KDELR1, CALM3, MT-ATP8, SDC1, ATF6B, PRPF8, MT-ND4L, LRIG1, NACC2, ATP1A1, DOK4, RAPGEF3,
CANT1, CTBP2, CAPN5, PPP1R13L, PKN1, FARP1, MFSD6, COPB1, ST3GAL1, HOXB3, MT-CO2, MTRNR2L1, TRIB3, TPCN1, HDLBP, MBOAT7, RPN2, PGGHG, PKM, SNRNP70, AQP5, MARCKSL1, LRCH4, CERS2, NSUN5P1,
RPSA, MT-CYB, PPL, DLGAP4, INF2, MROH1, PVR, PLCB3, AJUBA, RB1, MMP15, TMEM123, DEGS2, HNRNPA2B1, CLTC, LFNG, FOXP4, MICAL2, PRMT2IP, CBX5, ONECUT2, HOXB6

Study: GSE77039
